Gene list: CPC006 NOMO1 6H-BRD-K92301463-10.0
Species: Homo sapiens
Database: Enrichr library LINCS L1000 Chem Pert
Set type: genes differentially expressed after treatment with a drug or compound
Resource: https://clue.io/

Up-regulated or higher (94):
ACAA2, ACTL7A, ADCYAP1, AFTPH, AKAP9, ALDH1L1, ANKRA2, ARHGAP12, ARMC8, ATP6V1E1, ATRAID, AURKA, BCAT2, CASKIN2, CCL22, CD300A, CD84, CDHR1, CDK13, CEP76, CETN1, CFH, CHD5, CHM, CLEC16A,
CLOCK, CLU, CNTNAP2, COL1A2, CTDP1, CUL9, DDX28, DICER1, DNAH3, DPM2, DTL, EHD2, ENSA, ERLIN1, ETV2, FN1, GLUL, GPATCH3, GPER1, GRIN1, HRH4, HTR5A, IFT122, IGHM, INF2,
ING1, ISYNA1, ITGB3, JPT2, KATNA1, KDM4A, KIDINS220, KIF18B, KIF1B, KLHL21, KPNB1, KRT19P2, LAGE3, LCN2, MELK, MEST, MIA2, NEMP1, NVL, PDE4DIP, PKP3, PLEKHM1, PPFIBP2, PPIA, PPM1H,
PRC1, PTK2B, RAB11FIP2, RABL6, RRN3, RTCB, SIRT3, SPACA9, STIMATE, TAPBPL, TMEM50A, TNK2, VWA7, WWC2, WWOX, XRCC4, ZC3H7B, ZNF274, ZNF365

Down-regulated or lower (104):
ABCC8, ADCK2, AGTR2, AIM2, ANGPT2, ANK3, APOC2, ARF1, ARL6IP4, ARPC5, ASAP3, ASPH, ATP5MJ, ATP6V0A2, ATP6V0C, ATP7A, ATP9A, ATRX, BZW1, C9, CABIN1, CADM1, CANT1, CAPN2, CCL5,
CDC14B, CEP290, CHKA, CNTNAP1, CNTRL, COBLL1, CR2, CRK, CSNK1G1, CYP1A1, DDX6, DPP6, DR1, DSP, DTNA, DUSP1, EHMT1, ELK4, EPB41L1, EPO, FCMR, FGA, FLNB, FN1, GABRA4,
GABRE, GART, GM2A, GUK1, HAND2, HCG4B, HSPA1A, HUWE1, IARS2, ICA1, IGSF3, IKBKB, IKBKE, JADE2, LAMB4, LPAR2, MCTP1, MICALL1, MMP1, MMP2, MRPL19, MTERF3, MTMR8, OPLAH, OPRM1,
PAK6, PLOD3, PPP2R3C, PRKACA, RPL39L, RREB1, SESN1, SHLD2, SLC26A1, SMARCC1, SMNDC1, SOX11, TMEM242, TMT1A, TNIP1, TPD52L2, UBE3C, ZMYM2, ZNF783, ZNF787, ZNF79, ZNF821, ZNF83, ZNF862, ZNHIT2,
ZNHIT3, ZNHIT6, ZSCAN18, ZSCAN2
